Phenylephrine (hydrochloride)_COLO 205
Homo sapiens, Harmonizome dataset Tahoe Therapeutics Tahoe 100M Perturbation Atlas

Phenylephrine (hydrochloride) perturbation in COLO 205 cell line (Tahoe Therapeutics)

Set type: drug perturbation
Association: gene-drug perturbation associations by differential expression of gene following drug perturbation
Measurement: gene expression by RNA-seq

Increased expression (100):
- MACC1 (MET transcriptional regulator MACC1)
- B2M (beta-2-microglobulin)
- ERRFI1 (ERBB receptor feedback inhibitor 1)
- TXNIP (thioredoxin interacting protein)
- DSCAM (DS cell adhesion molecule)
- IFNGR1 (interferon gamma receptor 1)
- EPS8 (EGFR pathway substrate 8, signaling adaptor)
- VMP1 (vacuole membrane protein 1)
- SPTBN1 (spectrin beta, non-erythrocytic 1)
- MYO1E (myosin IE)
- YWHAZ (tyrosine 3-monooxygenase/tryptophan 5-monooxygenase activation protein zeta)
- STK24 (serine/threonine kinase 24)
- N4BP2L2 (NEDD4 binding protein 2 like 2)
- ZMYND8 (zinc finger MYND-type containing 8)
- ELF3 (E74 like ETS transcription factor 3)
- STAT3 (signal transducer and activator of transcription 3)
- CLTC (clathrin heavy chain)
- ARGLU1 (arginine and glutamate rich 1)
- ERBIN (erbb2 interacting protein)
- ARHGAP5 (Rho GTPase activating protein 5)
- TMC5 (transmembrane channel like 5)
- PTBP3 (polypyrimidine tract binding protein 3)
- CTNNB1 (catenin beta 1)
- EPCAM (epithelial cell adhesion molecule)
- LIMA1 (LIM domain and actin binding 1)
- EZR (ezrin)
- PGK1 (phosphoglycerate kinase 1)
- B4GALT5 (beta-1,4-galactosyltransferase 5)
- TNFRSF21 (TNF receptor superfamily member 21)
- KIF13B (kinesin family member 13B)
- CMPK1 (cytidine/uridine monophosphate kinase 1)
- PATJ (PATJ crumbs cell polarity complex component)
- TSC22D1 (TSC22 domain family member 1)
- SPAG9 (sperm associated antigen 9)
- LMO7 (LIM domain 7)
- MICU2 (mitochondrial calcium uptake 2)
- CDHR2 (cadherin related family member 2)
- WASF2 (WASP family member 2)
- TAOK3 (TAO kinase 3)
- FOS (Fos proto-oncogene, AP-1 transcription factor subunit)
- LURAP1L (leucine rich adaptor protein 1 like)
- EXT1 (exostosin glycosyltransferase 1)
- CD2AP (CD2 associated protein)
- ITGA6 (integrin subunit alpha 6)
- AKAP13 (A-kinase anchoring protein 13)
- LYZ (lysozyme)
- TSPAN3 (tetraspanin 3)
- PDZD8 (PDZ domain containing 8)
- TMTC2 (transmembrane O-mannosyltransferase targeting cadherins 2)
- RND3 (Rho family GTPase 3)
- ACTR3 (actin related protein 3)
- IFIT3 (interferon induced protein with tetratricopeptide repeats 3)
- MKLN1 (muskelin 1)
- EPSTI1 (epithelial stromal interaction 1)
- TFRC (transferrin receptor)
- PNPLA7 (patatin like domain 7, lysophospholipase)
- TJP1 (tight junction protein 1)
- IQGAP1 (IQ motif containing GTPase activating protein 1)
- ARFGEF1 (ARF guanine nucleotide exchange factor 1)
- PLAUR (plasminogen activator, urokinase receptor)
- RBM47 (RNA binding motif protein 47)
- ARHGAP26 (Rho GTPase activating protein 26)
- TBL1XR1 (TBL1X/Y related 1)
- EFHD2 (EF-hand domain family member D2)
- PABPC1 (poly(A) binding protein cytoplasmic 1)
- GOLGB1 (golgin B1)
- EIF1 (eukaryotic translation initiation factor 1)
- CANX (calnexin)
- ITGB1 (integrin subunit beta 1)
- NPEPPS (aminopeptidase puromycin sensitive)
- ANKRD17 (ankyrin repeat domain 17)
- ABCA5 (ATP binding cassette subfamily A member 5)
- DSPP (dentin sialophosphoprotein)
- MBD5 (methyl-CpG binding domain protein 5)
- LRCH1 (leucine rich repeats and calponin homology domain containing 1)
- ALPK1 (alpha kinase 1)
- PPARG (peroxisome proliferator activated receptor gamma)
- NDFIP2 (Nedd4 family interacting protein 2)
- MAP7 (microtubule associated protein 7)
- RAB3GAP1 (RAB3 GTPase activating protein catalytic subunit 1)
- IFIT2 (interferon induced protein with tetratricopeptide repeats 2)
- ALCAM (activated leukocyte cell adhesion molecule)
- HNRNPU (heterogeneous nuclear ribonucleoprotein U)
- EFNB2 (ephrin B2)
- BAZ1A (bromodomain adjacent to zinc finger domain 1A)
- RBPJ (recombination signal binding protein for immunoglobulin kappa J region)
- FZR1 (fizzy and cell division cycle 20 related 1)
- STAU1 (staufen double-stranded RNA binding protein 1)
- DIAPH1 (diaphanous related formin 1)
- APLP2 (amyloid beta precursor like protein 2)
- SMURF1 (SMAD specific E3 ubiquitin protein ligase 1)
- SIPA1L2 (signal induced proliferation associated 1 like 2)
- BAIAP2L1 (BAR/IMD domain containing adaptor protein 2 like 1)
- MCU (mitochondrial calcium uniporter)
- ETS2 (ETS proto-oncogene 2, transcription factor)
- MYO10 (myosin X)
- KLF3 (KLF transcription factor 3)
- NCOA7 (nuclear receptor coactivator 7)
- CEP95 (centrosomal protein 95)
- ARIH1 (ariadne RBR E3 ubiquitin protein ligase 1)

Decreased expression (100):
- RUNX1 (RUNX family transcription factor 1)
- HSP90B1 (heat shock protein 90 beta family member 1)
- SNTB1 (syntrophin beta 1)
- LCN2 (lipocalin 2)
- HLA-B (major histocompatibility complex, class I, B)
- GAPDH (glyceraldehyde-3-phosphate dehydrogenase)
- HSPA5 (heat shock protein family A (Hsp70) member 5)
- GMDS (GDP-mannose 4,6-dehydratase)
- CHST11 (carbohydrate sulfotransferase 11)
- TMSB10 (thymosin beta 10)
- BTBD9 (BTB domain containing 9)
- TPT1 (tumor protein, translationally-controlled 1)
- NDRG1 (N-myc downstream regulated 1)
- RNF43 (ring finger protein 43)
- RPLP1 (ribosomal protein lateral stalk subunit P1)
- MBNL2 (muscleblind like splicing regulator 2)
- FTL (ferritin light chain)
- RPS6 (ribosomal protein S6)
- WWOX (WW domain containing oxidoreductase)
- RPL35A (ribosomal protein L35a)
- HLA-C (major histocompatibility complex, class I, C)
- AGR2 (anterior gradient 2, protein disulphide isomerase family member)
- PKM (pyruvate kinase M1/2)
- RPL23 (ribosomal protein L23)
- PLCB1 (phospholipase C beta 1)
- AP3B1 (adaptor related protein complex 3 subunit beta 1)
- FNDC3A (fibronectin type III domain containing 3A)
- SQSTM1 (sequestosome 1)
- ANKRD10 (ankyrin repeat domain 10)
- MT2A (metallothionein 2A)
- IFI27 (interferon alpha inducible protein 27)
- UBAC2 (UBA domain containing 2)
- RPS24 (ribosomal protein S24)
- EPHB2 (EPH receptor B2)
- IFI6 (interferon alpha inducible protein 6)
- AGAP1 (ArfGAP with GTPase domain, ankyrin repeat and PH domain 1)
- LOC112694756 (uncharaterized LOC112694756)
- UGDH (UDP-glucose 6-dehydrogenase)
- C6orf132 (chromosome 6 open reading frame 132)
- RPL34 (ribosomal protein L34)
- HCN1 (hyperpolarization activated cyclic nucleotide gated potassium channel 1)
- CALR (calreticulin)
- MSI2 (musashi RNA binding protein 2)
- PDK3 (pyruvate dehydrogenase kinase 3)
- MGAT5 (alpha-1,6-mannosylglycoprotein 6-beta-N-acetylglucosaminyltransferase)
- RPS20 (ribosomal protein S20)
- BICRAL (BICRA like chromatin remodeling complex associated protein)
- H1-0 (H1.0 linker histone)
- HLA-A (major histocompatibility complex, class I, A)
- FTH1 (ferritin heavy chain 1)
- BPTF (bromodomain PHD finger transcription factor)
- FOXP1 (forkhead box P1)
- ZNRF3 (zinc and ring finger 3)
- PDE4D (phosphodiesterase 4D)
- RPL9 (ribosomal protein L9)
- NEBL (nebulette)
- PPARGC1A (PPARG coactivator 1 alpha)
- PTK2 (protein tyrosine kinase 2)
- RPS16 (ribosomal protein S16)
- NUCB2 (nucleobindin 2)
- GPRC5A (G protein-coupled receptor class C group 5 member A)
- DDX17 (DEAD-box helicase 17)
- EEF2 (eukaryotic translation elongation factor 2)
- PARP4 (poly(ADP-ribose) polymerase family member 4)
- SRRM2 (serine/arginine repetitive matrix 2)
- NCKAP5 (NCK associated protein 5)
- IRS2 (insulin receptor substrate 2)
- ARF1 (ARF GTPase 1)
- SIL1 (SIL1 nucleotide exchange factor)
- UFM1 (ubiquitin fold modifier 1)
- SORBS1 (sorbin and SH3 domain containing 1)
- SEC24D (SEC24 homolog D, COPII component)
- GNAS (GNAS complex locus)
- NCOA2 (nuclear receptor coactivator 2)
- COG5 (component of oligomeric golgi complex 5)
- UTRN (utrophin)
- CTSB (cathepsin B)
- RBCK1 (RANBP2-type and C3HC4-type zinc finger containing 1)
- GULP1 (GULP PTB domain containing engulfment adaptor 1)
- TAS2R14 (taste 2 receptor member 14)
- PMM2 (phosphomannomutase 2)
- GOLGA4 (golgin A4)
- RASSF6 (Ras association domain family member 6)
- WDR37 (WD repeat domain 37)
- FUT8 (fucosyltransferase 8)
- SMYD3 (SET and MYND domain containing 3)
- KIZ (kizuna centrosomal protein)
- P4HB (prolyl 4-hydroxylase subunit beta)
- RPL12 (ribosomal protein L12)
- INTS6 (integrator complex subunit 6)
- TBC1D8 (TBC1 domain family member 8)
- TUBB4B (tubulin beta 4B class IVb)
- PLSCR1 (phospholipid scramblase 1)
- RPL27A (ribosomal protein L27a)
- USPL1 (ubiquitin specific peptidase like 1)
- ZNF395 (zinc finger protein 395)
- FBXO16 (F-box protein 16)
- DSTN (destrin, actin depolymerizing factor)
- STAT1 (signal transducer and activator of transcription 1)
- MDM2 (MDM2 proto-oncogene)
